Gene list: prazosin-6315
Species: Homo sapiens
Database: Harmonizome dataset CMAP Signatures of Differentially Expressed Genes for Small Molecules
Set type: small molecule perturbation
Association: gene-small molecule associations by differential expression of gene following small molecule perturbation
Measurement: gene expression by microarray

Increased expression (99):
- ACVR2B (activin A receptor type 2B)
- ACYP1 (acylphosphatase 1)
- AKR1C2 (aldo-keto reductase family 1 member C2)
- AP4S1 (adaptor related protein complex 4 subunit sigma 1)
- APOM (apolipoprotein M)
- ARMCX2 (armadillo repeat containing X-linked 2)
- ATG10 (autophagy related 10)
- BAHCC1 (BAH domain and coiled-coil containing 1)
- BCL2L11 (BCL2 like 11)
- BTBD8 (BTB domain containing 8)
- BTC (betacellulin)
- CCPG1 (cell cycle progression 1)
- CCR7 (C-C motif chemokine receptor 7)
- CDC25A (cell division cycle 25A)
- CDK2 (cyclin dependent kinase 2)
- CEP295 (centrosomal protein 295)
- CIB2 (calcium and integrin binding family member 2)
- CLCN4 (Cl-/H+ antiporter 4)
- CNNM2 (cyclin and CBS domain divalent metal cation transport mediator 2)
- COQ7 (coenzyme Q7, hydroxylase)
- CYP2A7 (cytochrome P450 family 2 subfamily A member 7)
- DENND2A (DENN domain containing 2A)
- DENND2D (DENN domain containing 2D)
- DNM3 (dynamin 3)
- EFNA3 (ephrin A3)
- EHF (ETS homologous factor)
- EML2 (EMAP like 2)
- EPHA1 (EPH receptor A1)
- FAM110B (family with sequence similarity 110 member B)
- FKBP15 (FKBP prolyl isomerase family member 15)
- FLT1 (fms related receptor tyrosine kinase 1)
- FRMD4A (FERM domain containing 4A)
- FYN (FYN proto-oncogene, Src family tyrosine kinase)
- GABRB2 (gamma-aminobutyric acid type A receptor subunit beta2)
- GALC (galactosylceramidase)
- GTF2I (general transcription factor IIi)
- HMG20B (high mobility group 20B)
- HNMT (histamine N-methyltransferase)
- HOOK1 (hook microtubule tethering protein 1)
- ICOSLG (inducible T cell costimulator ligand)
- IL15 (interleukin 15)
- INPP5K (inositol polyphosphate-5-phosphatase K)
- INSIG1 (insulin induced gene 1)
- KLF4 (KLF transcription factor 4)
- KMT5A (lysine methyltransferase 5A)
- KRT38 (keratin 38)
- KYNU (kynureninase)
- MAP2K2 (mitogen-activated protein kinase kinase 2)
- MAP3K19 (mitogen-activated protein kinase kinase kinase 19)
- MAP3K9 (mitogen-activated protein kinase kinase kinase 9)
- MC2R (melanocortin 2 receptor)
- MED28 (mediator complex subunit 28)
- MLX (MAX dimerization protein MLX)
- MTCL2 (microtubule crosslinking factor 2)
- MTM1 (myotubularin 1)
- MX1 (MX dynamin like GTPase 1)
- NFIB (nuclear factor I B)
- NFX1 (nuclear transcription factor, X-box binding 1)
- NMT1 (N-myristoyltransferase 1)
- NOL12 (nucleolar protein 12)
- NUDT6 (nudix hydrolase 6)
- NUFIP1 (nuclear FMR1 interacting protein 1)
- OASL (2'-5'-oligoadenylate synthetase like)
- PAPOLA (poly(A) polymerase alpha)
- PHF14 (PHD finger protein 14)
- PHOX2B (paired like homeobox 2B)
- PHTF2 (putative homeodomain transcription factor 2)
- PLCG1 (phospholipase C gamma 1)
- PNMA2 (PNMA family member 2)
- PRICKLE3 (prickle planar cell polarity protein 3)
- PTPN2 (protein tyrosine phosphatase non-receptor type 2)
- PXDC1 (PX domain containing 1)
- R3HCC1L (R3H domain and coiled-coil containing 1 like)
- RAB35 (RAB35, member RAS oncogene family)
- RAB36 (RAB36, member RAS oncogene family)
- RAB3IL1 (RAB3A interacting protein like 1)
- RALGAPA1 (Ral GTPase activating protein catalytic subunit alpha 1)
- RNF32 (ring finger protein 32)
- RRAGB (Ras related GTP binding B)
- SCN11A (sodium voltage-gated channel alpha subunit 11)
- SEC24D (SEC24 homolog D, COPII component)
- SENP5 (SUMO specific peptidase 5)
- SERPINB3 (serpin family B member 3)
- SIPA1L3 (signal induced proliferation associated 1 like 3)
- SNTG1 (syntrophin gamma 1)
- SOS2 (SOS Ras/Rho guanine nucleotide exchange factor 2)
- SRRT (serrate, RNA effector molecule)
- STEAP4 (STEAP4 metalloreductase)
- STK3 (serine/threonine kinase 3)
- SUGP1 (SURP and G-patch domain containing 1)
- SUPT20H (SPT20 homolog, SAGA complex component)
- TIMM17A (translocase of inner mitochondrial membrane 17A)
- TMEM53 (transmembrane protein 53)
- TMEM8B (transmembrane protein 8B)
- TPR (translocated promoter region, nuclear basket protein)
- VPS13D (vacuolar protein sorting 13 homolog D)
- ZMYND11 (zinc finger MYND-type containing 11)
- ZNF276 (zinc finger protein 276)
- ZNF573 (zinc finger protein 573)

Decreased expression (96):
ABCA3, AGPAT3, ARL15, ARRB2, C1orf105, C1orf115, C1QTNF1, CAPN15, CCRL2, CD3D, CDH3, CGREF1, CLDN7, CLN6, CPEB1, CXCL3, CYP27B1, CYP7B1, DARS2, DEAF1, DLL3, DNAJB2, EEIG1, ELOVL4, EN1,
ERMP1, ERN2, EVPL, EYA4, FANCC, FGGY, FMO4, FOXN2, FPGS, GAL3ST4, GALK1, GMIP, GNG7, GPATCH2L, GPRASP3, H2AC13, H2AC14, HDAC5, HIVEP3, IL17RA, IRF9, JCAD, KIAA0894, LAMA5, LINS1,
LOC729164, LRP3, MICAL1, MICALL2, MPP1, NDE1, NFS1, NRSN2, NSUN6, ODAD2, PCBP4, PDGFRL, PID1, PIGZ, PRR15L, RBFOX1, RNF126P1, RNF2, RNF31, SAMSN1, SCD5, SGTA, SH2D2A, SLC2A8, SOD3,
ST6GALNAC2, SYNPO, THAP7, THBS3, TIAM2, TIMM50, TNFSF12, TNRC6B, TPCN1, TRPM4, TSPYL2, TUBA3C, TUBA4B, TUT1, ULBP2, UNC119, USP5, VWA1, ZNF442, ZNF767P, ZNF778
